Silenced gene: CYP27C1
Species: Homo sapiens
Database: CM4AI KOLF21J CRISPRi Gene Perturbation Atlas, Harmonizome

Up-regulated genes (218):
GIPC3, NOTO, PIP5K1C, SLC22A13, PDE9A, NMUR2, SYCP2, ZC3H11D, MYH13, EIF4E1B, NUCB2, REN, SPINT4, FAM209B, ABRA, SSTR3, CLSTN2, NARF, OR2D3, TCAF2, TLX3, C22orf42, ARGFX, ALAS2, OMG,
GALR3, SSX7, FANCI, SLC38A8, RASGRF1, CXorf38, PLEKHH1, GRAP, GCM1, PRDM5, LHX2, NCBP1, RTL5, CAPN9, TDRD10, TAF9B, SPINK14, ELOVL6, CRIP1, HAPLN2, PGK1, TEX55, TCP11L2, GALR2, PITX2,
ACKR1, PPP1R3A, COXFA4, SP100, IRF7, TMEM272, CCDC17, CLEC1A, ASCL3, PCDHB6, TRPV5, ADAMDEC1, ZC2HC1B, DRD3, ZNF597, SERPINB10, SPATA31H1, TMEM100, CCDC27, LCN9, SLC44A4, OR2J2, TPTE, CADM2, ACTL10,
NIPAL4, NYAP2, GPR139, CSF1, POF1B, ZMYM2, HCST, SCRT2, RNF10, ZIC3, NACA2, WDR72, CHRM4, TEX12, ZDHHC20, PTPMT1, GNAT3, ABCA6, AGTR1, SLC13A4, ZC3H11B, KLK13, TPSD1, LRRC10B, VWA5B2,
SBNO2, CAPS, VPS16, RINT1, DNAAF1, PROKR1, TESK2, CIMAP1D, NPIPA3, ZNF821, RPL12, SZT2, CYP26A1, BCAM, SMIM22, TMC2, ACOX2, TRPV6, ADGRD1, GPKOW, CPB2, BMF, ZNF429, PTGFR, MAPK10,
WDR64, MITF, DNAH12, POTEJ, ZPBP, SMIM28, MPL, SLC23A3, CLEC12A, PLAAT2, CLEC4D, SUPT20HL1, EVC, TKTL2, STYXL2, CA14, GYPB, FBLN7, CLCNKA, ZBTB16, KCNJ1, RHCE, VLDLR, GALNT11, REPS2,
AKAIN1, MBNL1, FAM228A, CBX8, SERPINA10, SIGLECL1, ARHGEF15, LOC107986837, LAPTM5, HECW2, ZNF648, EPX, MEGF10-DT, SERTAD4, CCNB3, DCT, NDST4, ACYP1, FOXL2, MYO1G, CLEC18C, BRWD3, EXOSC8, OVGP1, RHOXF2B,
TALDO1, TOP1MT, KRTAP10-7, RTP4, GNRHR, INCA1, MST1, CMTM5, GLYCTK, KCNK7, SPDYC, SPINT3, ZNF829, CIST1, MOB2, NR0B1, BNC1, MSR1, RNF222, KHDC3L, CDC20B, NCOA6, UBE2M, DRC5, C2orf80,
TCAP, ACTL8, DNAH8, SDR16C5, AGAP2, SMIM33, PLCD4, OTOP3, ST18, IHO1, GIMAP4, NPAP1, OR2B6, NOX3, PLEK2, CCDC90B, CCDC93, SMIM38
